AT7519_NCI-H1792
Homo sapiens, Harmonizome dataset Tahoe Therapeutics Tahoe 100M Perturbation Atlas

AT7519 perturbation in NCI-H1792 cell line (Tahoe Therapeutics)

Set type: drug perturbation
Association: gene-drug perturbation associations by differential expression of gene following drug perturbation
Measurement: gene expression by RNA-seq

Increased expression (100):
FNDC3B, CD44, AKAP12, GAPDH, ITGA2, FN1, SMAD3, MYC, GPRC5A, EEF2, B2M, PCBP2, TGM2, NDRG1, NHS, LRRFIP1, VIM, PHLDA1, PPFIBP1, ABTB2, DST, IMMP2L, CA12, RAD51B, POTEF,
KDM2A, CAMK1D, DCBLD2, MAP1B, P4HB, VEGFA, SIPA1L1, EDIL3, NR3C1, CDCP1, FTH1, GRB10, PABPC1, PKM, ASPH, LOXL2, TNNC1, OS9, APLP2, VMP1, ECE1, GPC6, SYT1, WWTR1, ITGB1,
AKAP9, DYNC1H1, ABL2, GALNT2, NAV2, ELL2, ANXA2, EGR1, TBC1D5, ZEB2, MYO10, MYH9, ANKRD28, TRIO, MAGI2, BRD2, HSP90AB1, ENO1, SYAP1, HNRNPA1, NTN4, PALM2AKAP2, MBNL1, ABCA1, DOCK5,
OPTN, EEF1A1, KTN1, PLOD2, TBC1D8, RUNX1, LAMC1, MYO1E, HDAC9, LRMDA, DPYSL3, SIK3, SFTPA2, PITPNC1, EFNA5, STK38L, DSCAM, BNIP3L, FLNB, PDE4D, SLC6A6, SYNJ2, PMEPA1, FAM107B, GFPT2

Decreased expression (100):
CXCL8, HSPA5, SDK1, TMSB10, MTSS1, NRG1, CDH13, PTGS2, TFPI2, PTMA, TPT1, APBB2, RPL35A, IL1B, CDK14, SCD, FDPS, SLC5A3, EFCAB13, DNER, RAB1A, PTPN12, ANXA10, DTNA, RABGEF1,
ADAMTS6, NUMB, KDM3A, CACNA2D3, RBM39, SH3RF3, NLK, PRRX1, AGAP1, SRGAP1, FTL, RPS24, CYP1B1, FAM20C, STC1, MSRB3, UBE2E2, PYGL, NPAS2, WSB1, THBD, GNB1, G0S2, TM4SF1, MT2A,
PID1, MEF2A, INSIG1, IER3, TMEM263, RASSF8, RPL38, GFPT1, LRRFIP2, BASP1, TTC3, CLMP, NPEPPS, NHSL1, FBN1, SSBP2, CP, OXSR1, ANK3, BTG1, DENND1A, FRMD4A, GNA12, SUPT3H, MECOM,
RPS29, ITGBL1, RBMS3, HILPDA, PPP3CC, DNAJC1, SNX14, WDR45B, GNAS, TMEM165, IGF1R, ACSS2, PLCB1, ABCA6, RPL31, BCAT1, NRCAM, CYP51A1, BZW1, MAML3, GALNT18, MAPK8, PCNX4, EREG, DIP2C
